# BRD-K73494324

Organism: Homo sapiens
Source: Harmonizome dataset LINCS L1000 CMAP Chemical Perturbation Consensus Signatures
Set type: small molecule perturbation
Association: gene-small molecule associations by differential expression of gene following small molecule perturbation
Measurement: gene expression by L1000 assay

Increased expression (227):
ALOX5AP, LAPTM5, CYBB, TAS2R4, LCP2, TMLHE, CSF1, CD53, PLPP3, TAAR3P, RHOH, AMPD3, TAF1, APOE, APOC1, DNAJC10, HPGDS, RNASE6, CCND2, RPS11, FGF1, ZNF195, GPATCH2L, MORC4, SOD1,
GEM, SCN4A, CNN3, TMEM120B, WRNIP1, MS4A4A, FCGBP, ZNF274, CYBA, IFNGR1, CD3D, ICAM4, PSG9, TREM2, SLC9A7, TPCN1, NTRK2, GRAMD4, HLA-DRA, M6PR, CYP2R1, HLA-DRB1, IGBP1, MPL, PTPRC,
ARMCX1, MYL9, SENP7, GLRB, CXCR4, CDKL3, KCNAB3, GCLM, HLA-DQB2, HIPK3, CPED1, GALNT7, TAAR2, PSMB3, SACK1E, CD69, ATP2B4, TBCE, PIK3C3, TMEM43, PAM, PSMD14, GFAP, USP24, MGP,
KLF9, RPS19, ZNF43, FYN, HLA-DMB, MAPK10, BAALC, HOXB2, STK17A, LPXN, UBAC1, ENDOD1, WDR48, HLA-DPA1, ITGA4, RPL17, CHI3L2, CD164, ZNF280B, SLC2A5, CLIP1, PRKAA2, MYLIP, TPST2, POMT1,
OAT, LMAN1, CRYAB, S100B, GLRX, PMP2, EZR, ULBP1, PLA2G4C, ADGRF5, TMEM231, PAQR3, ASH1L, LDAF1, RBBP5, SCIN, TNFSF15, PLAAT4, HLA-DQA1, MSTN, VSIG4, CR2, B3GNT2, RAB27A, CCL14,
RBBP4, ACAT1, ICAM1, SCP2, TMEM135, AUH, MYL4, DUSP10, NAV2, HHEX, PTPN22, CLDND1, CD207, NAA15, HCLS1, RENBP, DDR2, TNIK, ABCA1, IFNA6, SEC13, MAN1C1, TRIM23, PIP4K2A, CA8,
ARL2, DCSTAMP, NME7, SLC7A9, SPART, GAPVD1, SAMSN1, IMPG2, CDK7, PRKAG2, GTF2H1, ERO1A, KLRB1, G6PC2, PSD3, ASAP3, FTL, ZNF549, RGS1, TMOD1, MTNR1A, MAN1A1, SEL1L3, OGT, RGS16,
ADORA3, MMP7, C1QB, SCNN1G, CCDC28B, CYB5A, DEPP1, NT5E, LGALS9, MDM4, LINC00339, NMD3, ZNF224, UXT, CD163, MYF5, CHI3L1, PLEKHB1, CD48, DCAF13, GASK1B, CANX, DIS3, NFKBIA, FLI1,
AHCYL2, MAOA, SPATS2, ARMCX2, EPCIP, CAPN7, RCAN1, PEX1, CD59, SOCS1, ATG16L1, SCARB2, PYGL, ZMYND11, LIMA1, C1QA, PPFIA4, GNG7, OGG1, MED17, PRDX1, AVPR1A, MEOX2, TIMP3, FGF9,
JAM3, IL33

Decreased expression (278):
MROH7, CEP63, DNAJB12, CHMP6, XPNPEP1, BAIAP2, AANAT, OR1A1, ARFRP1, NADK, ADCY1, PANK2, SEMA4G, CIRBP, LILRB2, MTG1, NRBP1, HOXD9, CACNA2D3, IKBKG, SLCO3A1, SFMBT1, GTPBP2, CHAF1A, PRSS50,
NDUFB2-AS1, AGO4, JPH3, MYO19, OR2W1, GAPDHS, GRIK4, R3HDM2, DCTN1, PDS5B, STXBP5L, ASMTL-AS1, CADM1, ANXA9, PEX2, NKX6-1, NCAPH2, POLR3B, STAG1, THAP7, ATP8B3, KIF5C, IFNA1, MAD2L1BP, FRS3,
MCM5, ZBTB7C, GUCA1A, TMEM127, CCDC134, ZSCAN2, POLM, GCKR, SLC38A4, RS1, PPCDC, DOT1L, ATP6V0B, DTYMK, MEPE, WNT4, ANPEP, PRM2, CAMKV, FXYD7, TREX2, GJA5, TRIM27, CES1, CTAGE11P,
HAL, LILRA1, GTF2E1, EIF4E2, B4GALT2, NKX3-1, ATRNL1, AKT1, E2F1, HOOK1, RASAL1, FRMPD4, C1orf216, FAAP24, ASGR1, GLP2R, HCK, SYT5, SECTM1, GAS2, MMP17, CSNK1G2, GPLD1, ZNF142, CBX3,
CELA3B, PA2G4, CTDSP1, CHML, CXCR2, CCDC9, TRAIP, PTGER1, PID1, ZPBP, SLC7A4, SPINT3, TOMM34, EXOSC8, FAM111A, MAP3K3, ZBTB48, PICK1, FASTK, PTPN18, PEX14, CASKIN2, CTRL, IMPDH1, HSPBAP1,
COASY, TMUB2, GNAI2, CAMK1G, RECQL5, NTRK3, MYO7B, TTLL12, ITIH1, LILRA3, ADGRE1, SLC25A30, HSD17B1, NDST2, PPP1R17, GABRA3, B4GALNT1, ARPC2, C14orf93, PGAM1, THOC5, PCDHGB4, CRLF2, GABRA2, CA6,
CASZ1, MICAL2, LRP1B, FGF22, KCNJ4, SLC66A2, CCNF, BRD9, ACP3, PLA2G7, SCNN1D, NCKIPSD, UBN1, AACS, COL5A2, MRM2, CELSR3, F2, NDOR1, SHCBP1L, LRCH4, ABCC10, AURKAIP1, UMPS, ERVMER34-1,
ADAM11, ZNF770, RNF25, RAD51, ECEL1, RABEP2, TJAP1, COLGALT1, FETUB, GJB5, DAGLA, PLXNB2, MIA3, HMG20A, CNMD, RANBP3, SLC35F6, DNPEP, TMEM151B, MNS1, PSMC3IP, CUX2, TMA16, CPTP, MLANA,
RAB11B, NECTIN1, CEP170B, SLC15A1, PIGB, TAF6L, GYG2, KIAA0319, GDAP1L1, ASGR2, TYMP, AQP9, TOE1, SPOCK3, CAMTA2, ARR3, WWP1, ACTL7A, HR, FAM13C, QTRT2, SRBD1, S100G, SMARCE1, FAM168B,
CNKSR2, CFP, CYP4F3, PEX5L, BRDT, SRSF6, JMJD7, LPA, ARIH1, MRPL41, CYP4F11, DDX4, PCDHA9, RPS6KB2, ASIC2, TSSK2, CXXC1, SIDT2, SETDB1, CACNG4, TSSC4, CLN6, LCMT2, ACRV1, DCLK2,
GRID2, NOC4L, ARFGAP2, CENPO, TUT1, KRT36, KRI1, MCRS1, PGRMC2, SFT2D2, REEP4, PGAP4, PRR36, MBD3, THOP1, RPS9, ZNF668, PAGE4, TTC31, CCNE1, PTK6, GTSE1, F9, MKS1, DUSP21,
CNOT9, TIAM2, DGKQ
